STK11_knockout_278_GSE34866
Homo sapiens, Enrichr library Kinase Perturbations from GEO

Study: GSE34866
Set type: genes differentially expressed after knockdown, knockout, mutation or overexpression of the named gene
Resource: http://www.ncbi.nlm.nih.gov/geo/

Up-regulated or higher (300):
NAP1L1, TBK1, WWC2, CS, HABP4, GPRASP1, GAP43, NEK3, CLCN5, ALDH5A1, SBNO2, VPS26A, PAK1IP1, SLC4A9, ELMOD2, MESP1, RANBP2, STARD13, CREM, CNN2, ZSCAN12, MDN1, FRK, E2F5, E2F6,
SEL1L, AHCYL2, MED16, ACOD1, NCK1, GJC1, TMEM161B, GDPD5, RSU1, UBFD1, MRPS25, NTN4, ACTR6, TOR1AIP2, PCDHB16, MEGF6, ZBTB1, B4GALNT1, PDIA3, RIOK3, ERCC8, WRNIP1, MDM4, PTPN9, RTN4IP1,
ZHX3, MRM1, TYSND1, RNF128, RDH13, DMXL2, PALLD, LGI2, SRF, NCAM1, RCN2, ST6GAL1, TSPAN6, CSRP1, HSF5, ASAH2, CD200, ATP5IF1, YEATS2, KYAT3, RHOBTB2, ANKRD52, TMEM64, CCDC25, AGGF1,
BNIP2, SNX18, HHIPL2, TBPL1, KLHL1, ATPAF2, RAB3IP, PREPL, POFUT2, NKAIN2, NGDN, TNRC6A, PIGS, GGNBP2, SF3B1, PCOLCE2, PIK3R4, STARD3NL, SEMA3C, RUFY2, NOTCH2, TIAL1, SLC25A40, MTA2, VPS50,
PPP1R3F, PLA2G2D, SEC11A, BTBD6, PCSK7, BAIAP2L1, XBP1, HSPA2, TTYH3, TRAF4, HIF1AN, PCDHB12, DDT, MAP2K2, LRBA, ISCA1, NIPA2, BCL7A, WASHC3, RTN4RL2, FAT1, RAB11B, LEF1, PTCH1, DCTN4,
GTF3C6, ANK3, ADARB1, FPGS, CLASP2, ATG10, NDST2, PELO, C2CD2L, TRIO, UNC13B, NACA, OSGEPL1, CCDC59, GAB3, DNMT3B, STX6, PDIA6, PNPO, GTF2E2, ADAMTS6, GOPC, IRX1, LEO1, PCDHB11,
TUSC2, GRIK2, TLN2, THEM4, NHERF1, TMOD3, CLK3, RHBDF2, CARS2, AP2B1, SIPA1L2, TBC1D10B, PICALM, HYAL2, ZSWIM3, UBA5, SAR1A, HBS1L, RNFT1, MGAT5, CPB1, BMAL1, IL6ST, PRTG, TFAM,
NOSTRIN, PLEKHJ1, ASPNAT, MEX3A, NRBF2, PPRC1, FOXK2, HLA-A, USP3, STAT6, NPM2, FIG4, TTLL5, OSTM1, NINJ1, GNB1, MADD, GJA1, HERC2, SH2D3C, AGRN, AP3M2, MICAL3, FBXL12, ANKRD42,
NFYB, MOCS2, AUH, ORAI2, PACC1, RBM47, BCOR, MT3, HEBP2, SLC14A2, ALKBH4, SUPT6H, ADPGK, ELOA, ADO, ERLIN1, BAZ1A, VPS4B, FBXO30, MCM3AP, SOD2, PPP1R3B, TMEM185B, DIDO1, THAP2,
YY1, TSPAN12, TSLIG2, CTSH, METAP2, PROCR, JPT1, TRIP6, CASC3, SALL2, GOLM1, CEP63, RHOBTB1, SNX14, MAD2L1BP, CCDC71, NKTR, ACVR2B, ZBTB48, CAND1, SNAI1, PLEKHA2, SLC30A5, MYD88, ETS2,
USO1, NCOA3, LENG9, MRGPRE, ITPKB, SLC7A6OS, ZFP69, SPAG1, ATP10D, MAP3K7, PPCDC, HIGD2A, SP5, NPLOC4, RANBP6, PRPF38B, RNF41, SLCO2A1, HSBP1, TNPO3, SLC12A7, RPUSD4, WDR18, BLCAP, LENG1,
ST3GAL5, PLEKHF2, SEC16A, CILK1, RUNDC1, VAV2, KCNK10, SESN2, FBXO28, TARDBP, CHN2, ARID4B, SUB1, SAFB, FBXO9, GZMM, FUT4, STX7, TMBIM4, UBP1, B3GALNT2, CCM2, DNAJC16, RELB, RABGGTA

Down-regulated or lower (300):
OSGIN1, LGALS7, SLC27A1, APLN, SLC25A17, GPR19, SH3BP1, IFT172, INSIG2, GOLM2, ING2, CYB561D1, CRIM1, FBXO3, GPHN, GPNMB, RAB4A, SCAMP3, MMUT, ZDHHC4, CNPY4, FGF14, RAB34, DBP, SLC35A5,
ACSS2, EDC4, PITPNA, CALCRL, ITPRID2, VAX2, VGLL3, AGA, FKBP10, FBF1, KTN1, CDK5, GGA1, ZFAND2A, GAS7, TLR4, HIGD1A, TPST1, BNIP3L, APBA1, P3H2, BEX2, ITGBL1, DGKD, VLDLR,
SCG5, TOMM70, TNFRSF1A, RNF25, PLCB4, LHFPL2, TIPARP, PKN3, SNX4, ADIPOR1, RPAP2, HECTD3, PDXK, TSPAN9, TTC33, ZKSCAN5, BCAP29, PLEKHA3, ABHD2, PNKP, PTPN13, DACT2, CCDC148, DRC2, EFNB2,
GABRB2, NFIX, CCL7, SNAI2, AMACR, GNAL, CD46, ZRSR2P1, BCAS3, STK36, APLP2, IGFBP6, RETSAT, LSM10, POMT1, TM7SF2, RAB2B, SERPINI1, HIVEP3, ARHGEF9, TMEM175, LSG1, ECPAS, IGSF8, HCFC1R1,
SERPINA5, PADI4, GSG1, BABAM2, WNK4, ALDH3A1, TMCO4, GHITM, PARN, FMO3, CLBA1, MAOA, GSTM1, EVC2, GRHPR, MRPL39, KDSR, ELOVL4, CPNE8, LPAR3, ICAM5, RNF167, HDAC11, EPDR1, EID1,
ABCC4, GSS, ADAMTSL4, PTP4A2, LGI3, CAT, SLC12A9, PELI2, RAB3GAP2, CCDC92, CBX7, PIWIL1, CTTNBP2, CTPS2, NEDD4L, WDR90, VPS39, TMEM107, MCCC2, TKFC, PALM2AKAP2, OXSM, PIM3, PCK2, MPZL1,
HARBI1, XRCC5, EGLN1, OMD, NTAN1, TBC1D30, IFIT2, RDH11, LEFTY1, MMP16, HEBP1, TMEM45A, GBE1, NAP1L2, ACSS3, STK39, SPEG, AK5, ACOT2, RASA3, SBDS, MAP3K6, KLHL26, RHOU, SLC66A3,
ENY2, CRYZL1, LRRC27, RNF5, SEC14L1, DIRAS1, RAB4B, UBE2L6, TLCD1, FZD7, TOR3A, TMEM60, PPIL2, DAB2, ATP6V0A2, FST, MAFK, C16orf54, ABHD8, DMP1, CSNK1G3, HLF, RHD, SPATS1, PDK1,
SGCD, SMARCA2, CSF1, TBC1D17, ACTBL2, SWAP70, ZFTRAF1, LOXL4, BMP6, OCIAD1, NECAP2, HSF1, PPP2R5C, ADH7, EIF5A2, KLF13, ACOX1, TESK2, GLIS1, CYB5R3, NDRG4, SHARPIN, TMEM9, COQ8B, LRRC8D,
CIB4, TBC1D22A, FBXL6, ADD3, CAPRIN2, PCTP, CD80, VPS25, PJA1, PHTF1, TMEM63A, SUDS3, RSPO2, KCNT2, MAGEA6, ZMYND10, NLRC3, DTNB, ATP8B2, EXT1, METTL27, UBE2G1, ABCB8, ASAH1, AK7,
BRDT, ATP6AP2, TSPAN14, HDHD2, SSBP4, FBXL8, TMUB2, FBLN5, CC2D1B, RARRES1, HCN1, PIK3R5, CNTN2, MME, TRAPPC1, OPLAH, PLAGL1, CHST12, ARHGEF17, RENBP, HP1BP3, SPART, PKN1, PIGQ, LONP1,
FANCE, RSPH1, PER2, CAPN6, HOPX, IMPACT, SLC15A4, SLC45A4, VPS8, DLK2, ATXN10, GNB5, S1PR1, SNX24, MRPS6, MARK1, TSLIG1, HACL1, ABCF1, LY96, INPP1, WDR45, LPAR1, WDR53, KRT13
